Set: AC-73-GJ74_1uM
Species: Homo sapiens
Database: Harmonizome dataset NIBR DRUG-seq U2OS MoA Box Gene Expression Profiles
Description: Dose=1uM, KU-55933, ATM Kinase Inhibitors;DNA Repair Inhibitors targeting ATM (Novartis, 5278396)
Link: https://pubchem.ncbi.nlm.nih.gov/compound/5278396
Set type: drug perturbation
Association: gene-drug perturbation associations by differential expression of gene following drug perturbation
Measurement: gene expression by RNA-seq

Increased expression (12):
- LSM7 (LSM7 homolog, U6 small nuclear RNA and mRNA degradation associated)
- SH3BP4 (SH3 domain binding protein 4)
- CDC20 (cell division cycle 20)
- TRAP1 (TNF receptor associated protein 1)
- RPL31 (ribosomal protein L31)
- PPDPF (pancreatic progenitor cell differentiation and proliferation factor)
- RPL35 (ribosomal protein L35)
- RPS5 (ribosomal protein S5)
- FAU (FAU ubiquitin like and ribosomal protein S30 fusion)
- UBC (ubiquitin C)
- MYL6 (myosin light chain 6)
- SF3B6 (splicing factor 3b subunit 6)

Decreased expression (3):
CREBZF, PLCE1, CLPTM1
